# Nexturastat A

Organism: Homo sapiens
Source: Enrichr library Proteomics Drug Atlas 2023
Set type: proteins whose abundance changes after treatment with a compound
Resource: https://www.nature.com/articles/s41587-022-01539-0

Up-regulated or higher (149):
ABAT, ABCB1, ABCB4, ABHD2, ABHD4, ABLIM2, AGPAT4, ANGPTL4, ANKEF1, ARG2, ATF3, ATG4A, BCL6, BPGM, BTBD10, CA8, CAPN5, CASZ1, CCDC170, CCDC186, CCN1, CCN2, CCND1, CD82, CDKN1A,
CDKN1C, CEP104, CEP55, CLGN, CLU, CNTN1, COBL, CORO1A, CPA4, CPEB4, CRYM, CSRP2, CTH, CYB5R1, DAAM1, DEPDC7, DHRS2, DKK1, DNAJB1, DNAJC1, DPYD, DPYSL4, ENO1, EPB41L5, EPPK1,
ETS1, EVI5L, FAM219A, FOXO1, FTL, FYN, GABRQ, GAS2L3, GCH1, GEM, GFPT2, GLDC, GRHL1, HAPLN3, HERPUD1, HID1, HYKK, IQGAP2, IRF6, IRS2, JUN, KIAA0513, KLHL26, LAMB2, LMCD1,
LOXL2, LPIN1, MACO1, MAP1A, MAP1LC3B2, MAP2, MAPRE2, MFGE8, MICA, MIDN, MLF1, MLLT3, MPP1, MSX2, NAT1, NCAM1, NCKAP5L, NEU1, NFE2L3, NR4A1, OASL, ODC1, OPTN, OSER1, PALM3,
PDE2A, PEG10, PGM2L1, PLCD1, PNPLA8, PPP1R14C, PRKD3, PRODH, PSAP, PSMB9, RAB37, RAB3A, RAET1G, RGN, RMDN2, RWDD2A, SAMTOR, SARAF, SELENOK, SERPINE1, SERPINI1, SORBS1, SRXN1, STARD5, STAT3,
STON2, STX1A, SYN2, SYTL2, TDRKH, THEMIS2, TINAGL1, TK1, TMCC3, TNKS, TP53, TPPP, TUBB4A, TUFT1, TULP3, UBE2W, VASN, VGF, VWA5A, VWA5B2, WDR54, ZFAND5, ZFAND6, ZNF503

Down-regulated or lower (149):
TCF12, UCK2, BRD7, MYH15, INPP5J, RRP36, CCDC137, TSPAN3, HOXB7, SERPINC1, HS6ST2, GALNT5, ONECUT2, TGIF1, TNS2, ZIC2, SLC6A9, ADGRF1, NEIL3, ARID2, STEAP2, F3, ZMYND19, TFAP4, SBNO2,
ERVMER34-1, CALD1, KANSL1, TRAIP, ZNF217, MPZL2, DIPK1B, SETD5, QSER1, SCD, CDCA7, PLPP2, TMEM51, DOT1L, TNFRSF1A, TET2, CYP24A1, ZNF282, CC2D2A, RPS27A, AXL, KANSL3, NSD2, ZBTB1, RBBP8,
LRP5, FBXW4, SOCS6, ANO1, ZFX, SLC20A1, ZNF22, SLC16A6, TYRO3, PDE9A, ESCO2, KLK7, HOXB8, MET, PRELID1, EREG, PATZ1, ONECUT3, NECTIN3, ARSG, SEMA4C, SLC19A1, WEE1, SLC1A3, IL27RA,
LINGO1, NSD1, PCSK9, TRIM7, KEAP1, FGFBP1, ZNF777, CAPN15, LTBR, TRIB3, TMEM200A, SENP6, PHF20, TCF3, JADE2, YBX3, BMPR1A, ZBED5, SCARA3, ZNF76, PPRC1, FADS1, ZNF580, LRP8, TNRC18,
NCOA2, DDR1, ADAM19, IVNS1ABP, PLAUR, SIRPA, GJC1, PDE4B, NRIP1, PBLD, SLC29A2, TFPI, MMP14, STMN3, PHF19, BICRAL, UBQLN4, JDP2, SUV39H1, DCLRE1A, PDP2, PBRM1, MARVELD3, E2F8, EXO1,
CHST3, PLAU, SLC38A5, VCAN, NTSR1, ZNF444, ADGRG1, PITX1, TACSTD2, SINHCAF, ADGRG6, RARG, HOXB9, SLC43A3, HS3ST1, ITGB8, ZNF518A, KCNN4, KLK6, IRX4, AEN, BCL9L, SLC38A2, TRIB1
